Organism: Homo sapiens
Source: Harmonizome dataset Tahoe Therapeutics Tahoe 100M Perturbation Atlas
Set type: drug perturbation
Association: gene-drug perturbation associations by differential expression of gene following drug perturbation
Measurement: gene expression by RNA-seq

Increased expression (100):
- PLEC (plectin)
- FLNB (filamin B)
- PSD3 (pleckstrin and Sec7 domain containing 3)
- MYH9 (myosin heavy chain 9)
- MAP4K4 (mitogen-activated protein kinase kinase kinase kinase 4)
- HNRNPA2B1 (heterogeneous nuclear ribonucleoprotein A2/B1)
- ITGA6 (integrin subunit alpha 6)
- ASAP2 (ArfGAP with SH3 domain, ankyrin repeat and PH domain 2)
- MPRIP (myosin phosphatase Rho interacting protein)
- ITPRID2 (ITPR interacting domain containing 2)
- HIVEP2 (HIVEP zinc finger 2)
- SAMD4A (sterile alpha motif domain containing 4A)
- AHNAK (AHNAK nucleoprotein)
- AKAP13 (A-kinase anchoring protein 13)
- DSPP (dentin sialophosphoprotein)
- MBNL1 (muscleblind like splicing regulator 1)
- EFNA5 (ephrin A5)
- SMAD3 (SMAD family member 3)
- HSPA8 (heat shock protein family A (Hsp70) member 8)
- VCL (vinculin)
- PIP4K2A (phosphatidylinositol-5-phosphate 4-kinase type 2 alpha)
- MSN (moesin)
- TRIO (trio Rho guanine nucleotide exchange factor)
- PDLIM5 (PDZ and LIM domain 5)
- NCOR2 (nuclear receptor corepressor 2)
- SEPTIN9 (septin 9)
- DCBLD2 (discoidin, CUB and LCCL domain containing 2)
- CHST11 (carbohydrate sulfotransferase 11)
- INTS6 (integrator complex subunit 6)
- BCL2L1 (BCL2 like 1)
- AGPAT4 (1-acylglycerol-3-phosphate O-acyltransferase 4)
- TMEM164 (transmembrane protein 164)
- GLS2 (glutaminase 2)
- LAMA4 (laminin subunit alpha 4)
- FNDC3B (fibronectin type III domain containing 3B)
- ACTN4 (actinin alpha 4)
- CORO1C (coronin 1C)
- ABTB2 (ankyrin repeat and BTB domain containing 2)
- ATP2B1 (ATPase plasma membrane Ca2+ transporting 1)
- AFDN (afadin, adherens junction formation factor)
- HMGA2 (high mobility group AT-hook 2)
- SPTBN1 (spectrin beta, non-erythrocytic 1)
- NRIP1 (nuclear receptor interacting protein 1)
- CAPRIN2 (caprin family member 2)
- ASAP1 (ArfGAP with SH3 domain, ankyrin repeat and PH domain 1)
- FMNL2 (formin like 2)
- RCOR1 (REST corepressor 1)
- TGM2 (transglutaminase 2)
- MED13L (mediator complex subunit 13L)
- TSC22D2 (TSC22 domain family member 2)
- PCBP2 (poly(rC) binding protein 2)
- PPP1R15A (protein phosphatase 1 regulatory subunit 15A)
- SEMA3C (semaphorin 3C)
- HIVEP1 (HIVEP zinc finger 1)
- MYOF (myoferlin)
- CD44 (CD44 molecule (IN blood group))
- APLP2 (amyloid beta precursor like protein 2)
- GSK3B (glycogen synthase kinase 3 beta)
- RBMS1 (RNA binding motif single stranded interacting protein 1)
- NAB1 (NGFI-A binding protein 1)
- ATP13A3 (ATPase 13A3)
- ETS1 (ETS proto-oncogene 1, transcription factor)
- ARHGAP42 (Rho GTPase activating protein 42)
- TNFRSF21 (TNF receptor superfamily member 21)
- SLC38A2 (solute carrier family 38 member 2)
- RASAL2 (RAS protein activator like 2)
- FLNA (filamin A)
- PTK2B (protein tyrosine kinase 2 beta)
- UACA (uveal autoantigen with coiled-coil domains and ankyrin repeats)
- ARGLU1 (arginine and glutamate rich 1)
- KTN1 (kinectin 1)
- HSP90AB1 (heat shock protein 90 alpha family class B member 1)
- AHRR (aryl hydrocarbon receptor repressor)
- CSNK1A1 (casein kinase 1 alpha 1)
- SRGAP1 (SLIT-ROBO Rho GTPase activating protein 1)
- WWC1 (WW and C2 domain containing 1)
- CUL3 (cullin 3)
- HERC4 (HECT and RLD domain containing E3 ubiquitin protein ligase 4)
- OGDH (oxoglutarate dehydrogenase)
- FAT1 (FAT atypical cadherin 1)
- YAP1 (Yes1 associated transcriptional regulator)
- PALM2AKAP2 (PALM2 and AKAP2 fusion)
- HNRNPH1 (heterogeneous nuclear ribonucleoprotein H1)
- SPTAN1 (spectrin alpha, non-erythrocytic 1)
- GATAD2A (GATA zinc finger domain containing 2A)
- KRT8 (keratin 8)
- DNAJB6 (DnaJ heat shock protein family (Hsp40) member B6)
- CTBP2 (C-terminal binding protein 2)
- NPTN (neuroplastin)
- LHFPL2 (LHFPL tetraspan subfamily member 2)
- IGF2BP2 (insulin like growth factor 2 mRNA binding protein 2)
- SFPQ (splicing factor proline and glutamine rich)
- RALB (RAS like proto-oncogene B)
- BCAR3 (BCAR3 adaptor protein, NSP family member)
- MICAL2 (microtubule associated monooxygenase, calponin and LIM domain containing 2)
- CTNNA1 (catenin alpha 1)
- CAB39 (calcium binding protein 39)
- CCNY (cyclin Y)
- BTBD10 (BTB domain containing 10)
- ERBIN (erbb2 interacting protein)

Decreased expression (100):
- IGFBP3 (insulin like growth factor binding protein 3)
- ARPC1A (actin related protein 2/3 complex subunit 1A)
- DHRS9 (dehydrogenase/reductase 9)
- CD55 (CD55 molecule (Cromer blood group))
- TXNRD1 (thioredoxin reductase 1)
- SMURF1 (SMAD specific E3 ubiquitin protein ligase 1)
- TPT1 (tumor protein, translationally-controlled 1)
- FTH1 (ferritin heavy chain 1)
- LAMB3 (laminin subunit beta 3)
- F3 (coagulation factor III, tissue factor)
- ITGA2 (integrin subunit alpha 2)
- AKAP12 (A-kinase anchoring protein 12)
- LMO7 (LIM domain 7)
- LMTK2 (lemur tail kinase 2)
- RABGEF1 (RAB guanine nucleotide exchange factor 1)
- MXD1 (MAX dimerization protein 1)
- KLK10 (kallikrein related peptidase 10)
- GAPDH (glyceraldehyde-3-phosphate dehydrogenase)
- TPM4 (tropomyosin 4)
- HSP90B1 (heat shock protein 90 beta family member 1)
- TMSB10 (thymosin beta 10)
- FTL (ferritin light chain)
- ARPC2 (actin related protein 2/3 complex subunit 2)
- SKAP2 (src kinase associated phosphoprotein 2)
- VIM (vimentin)
- GCC2 (GRIP and coiled-coil domain containing 2)
- TAX1BP1 (Tax1 binding protein 1)
- TXNIP (thioredoxin interacting protein)
- CALU (calumenin)
- SACK1A (scaffolding CK1 anchoring protein A)
- AKAP9 (A-kinase anchoring protein 9)
- PTPRR (protein tyrosine phosphatase receptor type R)
- CLMP (CXADR like cell adhesion molecule)
- PGK1 (phosphoglycerate kinase 1)
- SMC3 (structural maintenance of chromosomes 3)
- CALM2 (calmodulin 2)
- GOLGA4 (golgin A4)
- B2M (beta-2-microglobulin)
- RAB1A (RAB1A, member RAS oncogene family)
- ARFGEF2 (ARF guanine nucleotide exchange factor 2)
- HMGA1 (high mobility group AT-hook 1)
- SEC31A (SEC31 homolog A, COPII component)
- ZMYND8 (zinc finger MYND-type containing 8)
- HSPA5 (heat shock protein family A (Hsp70) member 5)
- BZW1 (basic leucine zipper and W2 domains 1)
- TMBIM1 (transmembrane BAX inhibitor motif containing 1)
- ARF4 (ARF GTPase 4)
- BLZF1 (basic leucine zipper nuclear factor 1)
- TM4SF1 (transmembrane 4 L six family member 1)
- RRBP1 (ribosome binding protein 1)
- RAB7A (RAB7A, member RAS oncogene family)
- RPL35A (ribosomal protein L35a)
- KCNK1 (potassium two pore domain channel subfamily K member 1)
- EGR1 (early growth response 1)
- P4HA1 (prolyl 4-hydroxylase subunit alpha 1)
- FAM107B (family with sequence similarity 107 member B)
- UPP1 (uridine phosphorylase 1)
- MORF4L2 (mortality factor 4 like 2)
- WSB1 (WD repeat and SOCS box containing 1)
- SP100 (SP100 nuclear body protein)
- MUC17 (mucin 17, cell surface associated)
- UBE2B (ubiquitin conjugating enzyme E2 B)
- ERC2 (ELKS/RAB6-interacting/CAST family member 2)
- AK1 (adenylate kinase 1)
- BIRC6 (baculoviral IAP repeat containing 6)
- ANTXR2 (ANTXR cell adhesion molecule 2)
- POLR2A (RNA polymerase II subunit A)
- KDM3A (lysine demethylase 3A)
- MINDY2 (MINDY lysine 48 deubiquitinase 2)
- DDX60L (DExD/H-box 60 like)
- PRSS3 (serine protease 3)
- GNAS (GNAS complex locus)
- TRRAP (transformation/transcription domain associated protein)
- HLA-E (major histocompatibility complex, class I, E)
- MTDH (metadherin)
- CHCHD2 (coiled-coil-helix-coiled-coil-helix domain containing 2)
- RPS24 (ribosomal protein S24)
- COPB1 (coat protein complex I subunit beta 1)
- UBE2H (ubiquitin conjugating enzyme E2 H)
- PARD3 (par-3 family cell polarity regulator)
- ANXA2 (annexin A2)
- RPL34 (ribosomal protein L34)
- ERO1A (endoplasmic reticulum oxidoreductase 1 alpha)
- FUT8 (fucosyltransferase 8)
- RPLP1 (ribosomal protein lateral stalk subunit P1)
- FERMT1 (FERM domain containing kindlin 1)
- DSG2 (desmoglein 2)
- NAMPT (nicotinamide phosphoribosyltransferase)
- RIOK3 (RIO kinase 3)
- MON2 (MON2 regulator of endosome-to-Golgi trafficking)
- TAOK3 (TAO kinase 3)
- PLAUR (plasminogen activator, urokinase receptor)
- TMEM263 (transmembrane protein 263)
- COG5 (component of oligomeric golgi complex 5)
- S100A10 (S100 calcium binding protein A10)
- RPL30 (ribosomal protein L30)
- MYL12A (myosin light chain 12A)
- IQGAP1 (IQ motif containing GTPase activating protein 1)
- DNTTIP1 (deoxynucleotidyltransferase terminal interacting protein 1)
- NPC1 (NPC intracellular cholesterol transporter 1)

Gene list: Clonidine (hydrochloride)_AsPC-1
Clonidine (hydrochloride) perturbation in AsPC-1 cell line (Tahoe Therapeutics)
